Organism: Homo sapiens
Source: Enrichr library RNA-Seq Disease Gene and Drug Signatures from GEO
Set type: genes differentially expressed between conditions of a GEO RNA-seq study
Resource: http://www.ncbi.nlm.nih.gov/geo/

Up-regulated or higher (497):
CREBL2 HLA-F HLA-B DDX3X FURIN TNFRSF1B GNA12 ETV5 ACO1 DMXL2 VEGFA PIK3AP1 G3BP1 IGF2R FNDC3B PLAUR HLA-E DSE S100A9 FCGR2C NBPF19 RIN2 CD44 LAMP1 LASP1
BASP1 GNS SLC3A2 CRYBG1 TFRC SOD2 TBC1D14 EIF4G2 SAMSN1 MT1F WNK1 PHC2 ALOX5AP CXCL8 ASAP1 MTMR3 SGPL1 STAT3 BTG1 MARCO SLC5A3 HK3 BCL6 CANX RNF213
CYTH1 ADAMDEC1 FAM168A HK2 TYMP C3AR1 MSN TMBIM6 MT1X MTF1 SLC4A7 IDS NOTCH2 F13A1 MMP19 IRF2BP2 KCTD12 CCL5 SRRM2 PLA2G7 PICALM C5AR1 NBR1 PSMA6 NCF1
PGK1 NECTIN2 EMILIN2 CD48 CTSH HSPA8 LRRC25 CALM1 DNAJA1 TGFBR2 LIMK2 CITED2 DOCK4 DAPK1 NOTCH3 GRAMD1A ATP13A3 AZIN1 CLEC4E FMNL3 HNRNPK MT1H NAMPTP1 DNAJB6 SCARB2
AP1S2 PLXNC1 FCER1G CTNNA1 RAB10 ITGB1 CAP1 N4BP1 ZC3H12A SRC CFLAR MT1L BHLHE41 ARHGDIB NPTN ST3GAL2 CES1 WDR26 CXCL16 FPR1 CD53 MYH9 CSF2RB STEAP3 CXCL6
CCL4 G0S2 RASSF2 PGD MT1M FYB1 CLIC4 EPB41L3 TMEM50A CKAP4 SUSD6 IKBKE YWHAG P4HA1 VSIG4 CCL3 IRAK3 NFKBIE CD164 FCGR2A NDRG1 SEMA6B S100A8 CXCL3 RGL1
EFHD2 CYP1B1 ANTXR2 FOSL2 HCLS1 RELB CDC42SE1 CCDC69 TRIP12 LDHA TNIP1 SON LYN ACTR2 SLC16A10 COPA IL4I1 PLXNB2 CTNND1 ELL2 TFE3 LPXN VMP1 CD93 TMBIM1
NCOA4 SMOX PRRC2C VSIR MYD88 SLC31A2 SERINC1 KIFC3 BCL3 DUSP6 RILPL2 PDE4DIP CLEC5A NDST1 CCR1 ADAM8 FLNA ABCC3 LCP1 SIGLEC10 PKM GNA15 ARHGEF11 NIBAN2 DAZAP2
ADCY7 ADGRE1 PTPRJ AQP9 IER3 PNRC1 AGRN QSOX1 CHD3 PTPRC NUP62 ADAR STOM NT5DC2 IL10RA LTBP2 ABHD2 SEMA4A CD226 ADGRE2 NADK NR1H3 C3 CHST11 UGP2
NINJ1 DPYD MMP2 CD46 H1-0 LAPTM4A PPBP TMEM132A TGOLN2 C1QTNF1 VCAN PSTPIP2 RAP1B CTSS SH3PXD2B AHR PRKAR1A CTSB TXNIP MT2A IFNGR2 ST3GAL1 IQGAP1 IL2RA SLC25A37
QKI MLLT6 ATP2A3 SLC39A1 SEMA4B SLC1A3 NRP1 TBC1D9 MACF1 PEA15 DDX5 TLR4 AGTRAP SPHK1 ARHGAP30 LILRB2 MINK1 ACP2 MT1E PLEKHO2 VOPP1 PREX1 SLA IL1B SOCS3
ARL6IP5 PITPNA VNN2 EHBP1L1 RHBDF2 COLGALT1 PTP4A2 WTAP MPZL1 GNAI2 LILRB1 CXCL5 MSC PRNP ARF3 MCL1 CEBPB C1orf122 PIK3R5 GNB1 SIRPA HCK GPR68 MGLL CSGALNACT2
ARHGEF2 MMP9 IL17RA NR3C1 CMTM6 ARPC2 ZBTB7B TMEM165 PTPN12 SF3B1 LRRK2 LYZ IL7R TNFAIP3 FBXW5 ATP2A2 B2M AKR1B1 LEPROT MERTK SLCO2B1 TLR2 GLUL SERPINA1 TNFAIP2
HDGF TPM3 SRGN RNF149 CD163 MARCKS SLC16A3 FPR3 RNF145 NFKB2 LACC1 AMPD3 NFKBIA LHFPL2 ARHGEF10L SLC43A3 RAB31 SEC22B TPI1 ZFP36L1 MYO1G DNM2 RASSF4 IFNAR2 PPP1R9B
SORL1 PLXND1 NKG7 TNFAIP6 SLC7A7 SLC6A6 HLA-A PID1 SDC2 PECAM1 ZMIZ2 ADAM10 RAB5C KLF13 SPTAN1 SBNO2 COXFA4L3 CCL2 PDPN DDIT4 ADAM9 CD82 GRINA SLC7A11 PLSCR1
TMEM119 IL10RB LAIR1 ANPEP GASK1B ALOX5 ACTR3 MAP1LC3A SDCBP IFNGR1 CA12 CD47 WNT5A HSPA1A PILRA CSF1R MAFB CTSL MS4A7 LSS GK SLC43A2 GLG1 LILRB4 MMP14
SLC30A1 IL13RA1 ICAM1 CXCL2 SLC11A1 M6PR PCNX1 ADIPOR1 DENND5A B4GALT1 GPR84 IFNAR1 SLC2A6 PRKCD AHNAK CD14 RHOU PNKD CLU APLP2 PTPRE SLAMF8 HSPA7 TNS3 MT1G
ITGA5 SLC2A3 GALNT2 NDST2 DDX17 CYBB NAMPT TM9SF2 NUP98 ITGAV CHST15 MOB1A LRP1 ADPGK SPPL2A SQSTM1 OSCAR ITPR2 CTDSP2 ATP2C1 IER5 NCF1C PDCD6IP VASP YWHAZ
FCGR3A PPP1R18 FCAR NCEH1 SLC39A8 PTAFR TIMP1 PFKFB3 LRP10 ACSL1 CD38 OLFML2B PDLIM7 PTPN1 AL513122 MXD1 CD300E MPEG1 TPM4 HLA-C RAPGEF1 HS6ST1 DRAM1 TREM1 CHST2
METRNL APP MARCKSL1 CMKLR1 ZEB2 GRB2 FMNL1 TLN1 KYNU ATF5 KCNN4 CRISPLD2 PTTG1IP SIRPB2 SYNGR2 NFKB1 HIPK2 CCL7 CXCL1 HIF1A IL4R IDO1

Down-regulated or lower (497):
IFI6, RPL36AL, NME2, UBC, ALDOA, DBP, RPL26, ACADVL, PSAP, PRKCSH, TUBA1A, RPLP1, COX5A, SLC25A5, RPL15, ACE, MRC2, YBX1, GSTO1, EIF3D, GLMP, EIF4A1, TUBB, ATP6V0E1, GNPTG,
GABARAP, SPP1, CD4, RPL8, NAP1L1, EIF3K, PFDN5, MT-ND4, GPX4, RPL31, CALR, RPS17, CST3, TSPO, VIM, RPS10, RPL19, RPS6KA2, RANGAP1, ACP5, HSP90B1, GPX1, KLHDC8B, TIMP2, ACTB,
TUBA1C, ATP5PO, MSR1, RPL9P8, RPL9, GNAS, MDH2, SELENOP, COX7C, SAT1, GPI, HEXA, ANKH, RPS27A, MTND1P23, TUFM, PRDX6, SCARB1, C1QA, ATP6V1F, CSTB, MT-ND3, TSPAN4, PPIA, MT-CO3,
RPS23, RPS3, PDIA6, MT-ATP6, ANXA11, PIK3IP1, PCBP2, MTATP6P1, HEXB, RPL12, LAPTM5, RPL23, RNF130, TECR, PPT1, HAVCR2, RPL32, RPL37, MMP7, ATF4, ABHD12, IFI30, AC010970, RPS2, MKI67,
EIF3F, RPL29, ATP5F1C, TGFBI, BLOC1S1, FXYD5, RPL41, C1QB, ATP5F1A, LGALS9, ANXA2, RPS29, RPS15A, CTSC, HMGB1, LDHB, SIGLEC15, HLA-DRB1, NPC2, RNASET2, HM13, UQCRC1, ATP6V0C, GUSB, NPIPB5,
RPS11, ANP32B, EIF3G, UQCRB, RPL7, MT-ND1, MRC1, SCD, UQCRH, NPM1, EPHX1, FAU, RAB32, MT-CYB, EEF2, RPL36, PPP1CA, SND1, TM4SF19, COTL1, TALDO1, CTSZ, RENBP, RPS25, H2AZ2,
OAZ1, COPE, ACO2, CTB-63M22, HLA-DQA1, RPL27, MAN2B1, NME4, DBI, HLA-DRB5, COX6B1, STMN1, PPP2R1A, BIRC5, RPS28, CARD16, TMEM37, ATP5F1E, RPL3P4, GRN, MDH1, ATP5MG, ARHGAP45, PTPN18, COX4I1,
TOMM7, SLC37A2, RPS16, NDUFA13, RPL39, LAMTOR4, RP11-572P18, NUPR1, KPNA2, HIGD2A, EIF3L, RPL28, CTSD, PLD3, CHIT1, EIF3C, RALY, ERP29, NUCB1, PITHD1, RPL34, HTRA1, CD163L1, PABPC1, EDF1,
MPP1, EIF1, EEF1G, CSNK2B, RPL10A, RPL6, ENO1, TYROBP, RPL37A, PSMB10, RPL22, RPS14, AP1B1, LGALS3BP, COX8A, BMF, PARL, ATP5F1B, CRABP2, QPRT, ARPC4, PARK7, RRM2, ZYX, POLR2E,
HSPB1, MTRNR2L6, RPL36A, RPL7A, MS4A4A, GSTP1, RPS12, MTRNR2L8, MT-CO2, ADA2, HLA-DMA, H2AZ1, TMSB4X, MT-CO1, SLC25A6, VEGFB, CTSK, ATP6V0D1, ATP5MC3, LRRC75A, C1QC, RPL18A, GSN, HLA-DMB, CHI3L1,
CYBA, MS4A6A, PTMA, COX6C, PPIB, UQCRC2, MTRNR2L12, SOD1, MTRNR2L1, ATP6V0B, BTF3, LIPA, HDLBP, NPL, RPL30, RPL11, PPDPF, LGALS1, PABPC4, SLC7A8, USF2, CAPNS1, FCGRT, MICAL1, ATP6AP1,
RPL38, NOP53, CAMK1, PLA2G15, LGMN, MXD4, FKBP8, GAPDH, DAB2, UBB, RPL17, NACA, PLCB2, GLIPR1, HLA-DRA, MGAT1, EIF3E, TPSAB1, POLR2L, RPL3, TLE5, SSR4, ZNF385A, MAZ, RPLP2,
HMGN2, CD59, RNASEK, MT-ND6, RPSA, RPL23AP42, TACC3, CD81, RPL13, RPL24, HMGB2, ATP5F1D, STAB1, PRDX1, COX7B, AP2A2, IDH2, AKR1A1, CHCHD2, RPS4Y1, RPS3A, PYCARD, BRI3, RPS18, NCF4,
QARS, GM2A, EEF1D, NDUFA1, CPVL, UBXN6, CFL1, CLTA, RPS20, ACTG1, NDUFV1, KIAA0930, NDUFB2, SORBS3, RPL18, UBXN1, SNRPD2, ITGAX, NDUFS5, HADHA, SH3BGRL3, NDUFB9, RPL4, CD63, CD99,
CD74, CALM2, ECHS1, TK1, RNPEPL1, APOC1, PFN1, HLA-DPA1, CD68, RPL23A, DNASE2, ECM1, ATP5MF, RPS7, CEBPA, LPL, MTRNR2L10, COX6A1, ARHGDIA, HMOX1, SMS, LMNA, SCAMP2, HNRNPA1, ATP5MC2,
P4HB, CALM3, CAPG, UBA52, S100A11, CYP27A1, CCL22, MYL6, FUCA1, NDUFB11, NDUFS8, S100A4, VAMP8, HLA-DPB1, PTMS, HLA-DRB4, NDUFS7, TPSB2, CLEC11A, TNFRSF14, JPT1, RPS21, ARL6IP4, RGS10, HCST,
EEF1B2, RPL35, RACK1, RPS8, NDUFS2, SIGLEC1, RPS9, FN1, ATP5ME, RPS15, TPT1, EIF3CL, SPARC, RPS13, MZT2B, RPS4X, RPS26, HMG20B, TUBB4B, RPL5, RPS6, LRPAP1, CTD-2192J16, DDOST, RNASE1,
LGALS3, COXFA4, TUBA1B, CD9, CD37, GPNMB, TMEM219, OXA1L, TKT, RNASE6, TRAPPC1, H2AX, EVL, BLVRB, LSP1, APOE, CCDC152, NUCLEOLIN, PLTP, HNRNPA2B1, EEF1A1, MFSD12, CLN6, RHOA, CORO7,
DPEP2, S100A6, RPS19, BST2, CD52, ELOB, BSG, CFD, RPS5, RPL10, GMFG, RNH1, TREM2, RPL13A, UQCR11, GSTK1, TMSB10, HLA-DQB1, RPS27, EIF3H, RPS24, RPLP0, SLC25A3, RPL21, KCNAB2,
SERF2, SDHA, CKB, CUTA, ARPC1B, DPP7, AP2S1, FBP1, PEBP1, MACROH2A1, MT-ND2, COX7A2, GUK1, ERGIC3, RPL14, RPL35A, VAT1, AIF1, BCAP31, RPL27A, COX5B, CORO1B

Gene set: Yersinia pseudotuberculosis Macrophage 48hr GSE67427
Study: GSE67427
